Gene list: LJP009 HT29 24H-GDC-0879-10
Species: Homo sapiens
Database: Enrichr library LINCS L1000 Chem Pert
Set type: genes differentially expressed after treatment with a drug or compound
Resource: https://clue.io/

Up-regulated or higher (50):
- YPEL5 (yippee like 5)
- NCAM1 (neural cell adhesion molecule 1)
- GRN (granulin precursor)
- BMP7 (bone morphogenetic protein 7)
- FUCA1 (alpha-L-fucosidase 1)
- DDX17 (DEAD-box helicase 17)
- TST (thiosulfate sulfurtransferase)
- TOX3 (TOX high mobility group box family member 3)
- TCTA (T cell leukemia translocation altered)
- KBTBD11 (kelch repeat and BTB domain containing 11)
- AZU1 (azurocidin 1)
- MFAP3L (microfibril associated protein 3 like)
- RASSF2 (Ras association domain family member 2)
- ABAT (4-aminobutyrate aminotransferase)
- BASP1 (brain abundant membrane attached signal protein 1)
- EFNA1 (ephrin A1)
- MVP (major vault protein)
- IFI27 (interferon alpha inducible protein 27)
- PBLD (phenazine biosynthesis like protein domain containing)
- TFF3 (trefoil factor 3)
- SOX4 (SRY-box transcription factor 4)
- DACH1 (dachshund family transcription factor 1)
- PEG3 (paternally expressed 3)
- CEACAM6 (CEA cell adhesion molecule 6)
- PID1 (phosphotyrosine interaction domain containing 1)
- ADD3 (adducin 3)
- TMEM100 (transmembrane protein 100)
- CD55 (CD55 molecule (Cromer blood group))
- WLS (Wnt ligand secretion mediator)
- AMACR (alpha-methylacyl-CoA racemase)
- GRAMD2B (GRAM domain containing 2B)
- MGST3 (microsomal glutathione S-transferase 3)
- CTSA (cathepsin A)
- SLC4A4 (solute carrier family 4 member 4)
- SH3BGRL (SH3 domain binding glutamate rich protein like)
- SPEN (spen family transcriptional repressor)
- IGFBP7 (insulin like growth factor binding protein 7)
- PSMB8 (proteasome 20S subunit beta 8)
- TCEAL4 (transcription elongation factor A like 4)
- GSN (gelsolin)
- ETV1 (ETS variant transcription factor 1)
- HLA-B (major histocompatibility complex, class I, B)
- SGK1 (serum/glucocorticoid regulated kinase 1)
- TNFSF10 (TNF superfamily member 10)
- LCN2 (lipocalin 2)
- BCAS1 (brain enriched myelin associated protein 1)
- CBLB (Cbl proto-oncogene B)
- TPP1 (tripeptidyl peptidase 1)
- SLC2A10 (solute carrier family 2 member 10)
- BCL6 (BCL6 transcription repressor)

Down-regulated or lower (35):
FST, ODC1, YBX3, NME1, KIF20A, SERPINE2, FKBP11, IFRD2, HPRT1, CYP1B1, MCM4, CDK1, FABP5, MCM10, HMGB2, MCUB, LPL, NELL2, EREG, RPS6KA1, PLS3, GNLY, POLE2, HSPA8, CAV1,
FOSL1, CCNA2, SLC35F2, LTF, SRM, SHC1, UPP1, ID1, GRWD1, PLK1
